# Sofalcone

Organism: Homo sapiens
Source: Enrichr library LINCS L1000 Chem Pert Consensus Sigs
Set type: genes differentially expressed after treatment with a drug or compound
Resource: https://maayanlab.cloud/sigcom-lincs/#/Download

Up-regulated or higher (245):
ABCC3, ABCG2, ACOX2, ACTN1, ADAMDEC1, AGR2, AK4, AKR1B10, AKR1C3, ALDH3A1, ALDH5A1, ALDH6A1, ANXA1, APOBEC3B, APOE, APOLD1, ARG1, ARHGAP32, ARPP19, ATP1B3, ATP5MC2, AZU1, BCHE, BCL2A1, BCR,
BIRC3, BPI, BTG1, C5AR1, CA12, CCL20, CCL5, CD177, CD59, CD9, CD96, CDC20, CDC25B, CDH3, CEACAM1, CEACAM6, CEACAM8, CENPU, CHI3L2, CHPT1, CIAO3, CIB1, CLC, CLEC5A, CMPK1,
COCH, COG5, COPS7A, CRAT, CRISP3, CRYBG1, CSGALNACT1, CST3, CST7, CSTA, CXCL1, CXCL12, CXCL2, CXCL3, CXCL5, CXCL8, CYP4F3, DEFA4, DET1, DHDDS, DHFR, DHTKD1, DLST, DNAJC9, DPEP1,
DRC9, DUSP5, E2F2, ERAP2, ERGIC2, F8, FABP1, FABP7, FAIM, FAM107A, FAM162A, FCGBP, FCGR3B, FERMT1, FGF13, FOXG1, FXYD3, FYB1, GANAB, GATM, GFAP, GNAQ, GPR183, GPR65, GSAP,
GZMA, HAT1, HERC5, HIRA, HLA-DQA1, HSP90AA1, HSPD1, ID1, ID3, IDH2, IFI6, IGFBP5, IL2RG, IL7R, IMPDH2, IPCEF1, ITGA6, ITGB3, ITK, ITM2C, JAG1, KCNJ16, KLF2, KLRB1, KYNU,
LCN2, LETMD1, LMO4, LPL, LTBP1, LTF, LY75, LYZ, MGP, MMP1, MMP12, MMP7, MMP8, MMP9, MNAT1, MRPL40, MRPS16, MS4A3, MT1G, MT1M, MT1X, MYBL1, MYRIP, NAMPT, NCAM1,
NDRG2, NDUFA7, NFIB, NGRN, NKG7, NMB, NME4, NQO1, NR2F2, NRN1, NTRK2, NUSAP1, OAS1, OLFM4, PAN2, PCDH9, PDE4D, PDE8B, PDZK1IP1, PEBP1, PECR, PFKL, PGAP3, PHLDA1, PI3,
PIK3C2B, PLCB3, PLGRKT, PLN, PMP2, PNRC1, PON2, PRG2, PRTN3, PTPRK, PTX3, QDPR, RAB27A, RAD23B, RARRES1, RASGRP1, RCN1, REG1A, RETSAT, RFC5, RGS1, RHOB, RHOC, RMND1, RNASE2,
RNASE3, RNF167, RNFT2, RRM2, S100A10, S100A7, S100A8, S100A9, S100B, S100P, SALL1, SATB2, SERPINA3, SET, SFN, SH3BGRL, SLC22A4, SLC26A2, SLC27A2, SLC4A4, SLC5A6, SMAD1, SNCA, SOBP, SORBS1,
SORBS2, SPP1, SRC, STEAP1, STOM, SVIL, TARBP1, TCN1, TENT5C, TGFBR3, TMBIM6, TMC5, TP53I3, TSPAN8, TUBB2A, UBE2G2, UQCRH, USP18, VWF, WWTR1

Down-regulated or lower (247):
SCGB2A1, OLFML3, ALDH7A1, SGCE, KLK7, PDGFRA, COMP, CREB1, NNMT, PPL, TMEM176B, BEX4, PELI1, VCAN, ALCAM, LAMA2, SST, TPPP3, REC8, TAX1BP3, PNOC, CDH6, STC2, PLEKHM1, ERBB4,
CXCL14, SFRP4, ACSL1, BCAM, BICC1, CYP4B1, LOX, CAPN1, CD36, CHI3L1, SNAP25, SRD5A1, NDNF, MUC1, MAP7, CRABP2, ACSL4, AGO2, MYOF, ANKRD10, CILP, NUP85, TMC6, GAB2, BTBD3,
LGALS3BP, ENPP2, TIMP2, RAP1GAP2, BEX3, PMM2, ALB, OSBPL10, ZBED2, RCAN2, SPON2, FRZB, DKK1, ITGBL1, CAVIN3, IFITM2, CRISPLD2, HSPH1, DSE, SLC35G2, WASF1, CGA, SEC14L1, MFAP5, EPS8L1,
ANOS1, ICAM1, TIMM9, SLPI, CDH11, MICU2, CFH, PPP1R15A, MXRA5, PVALB, FUT1, CPE, SMARCD3, HLA-DQB1, GRIA2, SPRY1, CD55, RTN2, SEZ6L2, PUF60, AMIGO2, PUDP, PHKA2, FGF9, MFAP4,
KCTD14, CHAC1, NPTX2, FZD2, NIT1, PTN, CLIC5, FST, KLK5, NSG1, SLC25A14, GAL, MUC16, SERPINH1, CEBPA, RRAS2, CYB5R2, ADGRG2, ABCD3, CD40, SVEP1, BEX1, ELN, SYT1, GULP1,
NEFM, ADH1B, AHR, FBXO2, EGR2, COL10A1, ARHGEF3, ARG2, CEMIP, THBS2, KLK6, KRT17, TAGLN, PRRG1, KCTD12, PXDN, OXTR, CDR2L, GCH1, DKK2, ST6GALNAC2, ADAMTS1, ICE1, STMN2, LRRC15,
RAB11FIP1, LAP3, FBN1, SLIT2, BGN, DOCK9, SNX7, PTPN13, MEST, NXN, CXCL9, SCNN1A, NECTIN3, C3, F2RL1, PHACTR2, SCGB1D2, FCHO1, TCTA, PTGIS, TNNC1, ARMCX2, SELENOP, SOX17, RUNX1,
WFDC2, VPS72, LTBP2, ARMCX1, SPON1, IFITM3, ELF4, LY6E, SLC38A1, FOLR1, STX3, DNAJA3, KAZN, AREG, SOCS2, KRT7, HOXD1, MMP2, CP, SLC34A2, ST6GALNAC5, DYNC1LI1, RARRES2, FBLN1, KRT18,
UPK3B, ENOPH1, TRIM22, CLEC2B, IL1R1, MET, AMOTL2, FBXO21, TFAP2C, PCOLCE, TIMP1, PTGS2, ISYNA1, MN1, RAB8A, UVRAG, CST6, KLK8, LAPTM4B, SERPING1, ASS1, MFAP2, GNAI1, TENT4A, CCNE1,
TNNT1, DCN, RBP1, OSBPL3, L1CAM, HOXB2, C2CD5, PLXNC1, EGR3, PAFAH1B1, WASHC5, ATP6V1D, MEIS1, TIMP3, KRT19, CDKN1C, PTS, PSG5, CHGB, MTCL1, EXT1, GDF15
